# LJP005 MCF7 24H-buparlisib-10

Organism: Homo sapiens
Source: Enrichr library LINCS L1000 Chem Pert
Set type: genes differentially expressed after treatment with a drug or compound
Resource: https://clue.io/

Up-regulated or higher (103):
- ABCG1 (ATP binding cassette subfamily G member 1)
- ADM (adrenomedullin)
- AKAP13 (A-kinase anchoring protein 13)
- ANKRD10 (ankyrin repeat domain 10)
- APOBEC3B (apolipoprotein B mRNA editing enzyme catalytic subunit 3B)
- APOD (apolipoprotein D)
- BTG1 (BTG anti-proliferation factor 1)
- CALCOCO1 (calcium binding and coiled-coil domain 1)
- CAMK2N1 (calcium/calmodulin dependent protein kinase II inhibitor 1)
- CAV1 (caveolin 1)
- CCDC28A (coiled-coil domain containing 28A)
- CCN1 (cellular communication network factor 1)
- CCNG2 (cyclin G2)
- CD44 (CD44 molecule (IN blood group))
- CDKN1B (cyclin dependent kinase inhibitor 1B)
- CITED2 (Cbp/p300 interacting transactivator with ED-rich tail 2)
- CLDN3 (claudin 3)
- COBL (cordon-bleu WH2 repeat protein)
- COCH (cochlin)
- COLEC12 (collectin subfamily member 12)
- CSNK2A2 (casein kinase 2 alpha 2)
- CXCR4 (C-X-C motif chemokine receptor 4)
- DGKA (diacylglycerol kinase alpha)
- DST (dystonin)
- EGR1 (early growth response 1)
- EPCAM (epithelial cell adhesion molecule)
- EPS8 (EGFR pathway substrate 8, signaling adaptor)
- ERBB3 (erb-b2 receptor tyrosine kinase 3)
- FGFR1 (fibroblast growth factor receptor 1)
- FOS (Fos proto-oncogene, AP-1 transcription factor subunit)
- FOXO4 (forkhead box O4)
- GADD45A (growth arrest and DNA damage inducible alpha)
- GPNMB (glycoprotein nmb)
- GRB7 (growth factor receptor bound protein 7)
- GSDMB (gasdermin B)
- GSN (gelsolin)
- GYPC (glycophorin C (Gerbich blood group))
- H1-2 (H1.2 linker histone, cluster member)
- H2BC8 (H2B clustered histone 8)
- HBP1 (HMG-box transcription factor 1)
- HECA (HECA ribonucleoprotein granule regulator)
- HMOX1 (heme oxygenase 1)
- HOOK2 (hook microtubule tethering protein 2)
- HSD17B11 (hydroxysteroid 17-beta dehydrogenase 11)
- IER5 (immediate early response 5)
- IGBP1 (immunoglobulin binding protein 1)
- IGF2BP3 (insulin like growth factor 2 mRNA binding protein 3)
- IGFBP7 (insulin like growth factor binding protein 7)
- ITGB4 (integrin subunit beta 4)
- JUN (Jun proto-oncogene, AP-1 transcription factor subunit)
- KDM3A (lysine demethylase 3A)
- KIF14 (kinesin family member 14)
- KIF20A (kinesin family member 20A)
- KIZ (kizuna centrosomal protein)
- KLHL24 (kelch like family member 24)
- LETMD1 (LETM1 domain containing 1)
- MBTPS1 (membrane bound transcription factor peptidase, site 1)
- MPPED2 (metallophosphoesterase domain containing 2)
- MT1E (metallothionein 1E)
- MT1F (metallothionein 1F)
- MT1G (metallothionein 1G)
- MT1H (metallothionein 1H)
- MT1HL1 (metallothionein 1H like 1)
- MT1M (metallothionein 1M)
- MT1X (metallothionein 1X)
- MT2A (metallothionein 2A)
- MXI1 (MAX interactor 1, dimerization protein)
- MYLIP (myosin regulatory light chain interacting protein)
- NBR1 (NBR1 autophagy cargo receptor)
- NDRG1 (N-myc downstream regulated 1)
- NR4A2 (nuclear receptor subfamily 4 group A member 2)
- NT5E (5'-nucleotidase ecto)
- PAN2 (poly(A) specific ribonuclease subunit PAN2)
- PCK1 (phosphoenolpyruvate carboxykinase 1)
- PILRB (paired immunoglobin like type 2 receptor beta)
- PLIN2 (perilipin 2)
- PLK2 (polo like kinase 2)
- PNRC1 (proline rich nuclear receptor coactivator 1)
- POLR1D (RNA polymerase I and III subunit D)
- PRAME (PRAME nuclear receptor transcriptional regulator)
- PTGER4 (prostaglandin E receptor 4)
- RALGDS (ral guanine nucleotide dissociation stimulator)
- RB1CC1 (RB1 inducible coiled-coil 1)
- RGS10 (regulator of G protein signaling 10)
- RNASET2 (ribonuclease T2)
- RTN2 (reticulon 2)
- SAT1 (spermidine/spermine N1-acetyltransferase 1)
- SATB2 (SATB homeobox 2)
- SFRP1 (secreted frizzled related protein 1)
- SH3YL1 (SH3 and SYLF domain containing 1)
- SMAD3 (SMAD family member 3)
- SNHG32 (small nucleolar RNA host gene 32)
- SOX4 (SRY-box transcription factor 4)
- SPOCK1 (SPARC (osteonectin), cwcv and kazal like domains proteoglycan 1)
- SPSB3 (splA/ryanodine receptor domain and SOCS box containing 3)
- ST6GALNAC2 (ST6 N-acetylgalactosaminide alpha-2,6-sialyltransferase 2)
- TGFBI (transforming growth factor beta induced)
- TGIF1 (TGFB induced factor homeobox 1)
- TMEM158 (transmembrane protein 158)
- TMT1A (thiol methyltransferase 1A)
- TSC22D3 (TSC22 domain family member 3)
- VCAM1 (vascular cell adhesion molecule 1)
- YPEL5 (yippee like 5)

Down-regulated or lower (81):
ADK, ALDOC, ALG8, B3GNT1, CD52, CDC25A, CDC6, CDCA4, CDK1, COL5A1, CPA3, CRK, CSE1L, CYCS, DHCR24, DHCR7, DNAJC9, DTL, EBP, EDNRA, EED, ELAVL1, ENO1, FADS1, FAH,
FASN, FEN1, FGG, G0S2, GALE, GINS2, GUCY1A1, HAT1, HPGD, HPRT1, HSPH1, ICMT, IFI44L, IL13RA2, JAG1, KRT13, KRT4, LUM, MCAM, MCM10, MCM5, MCM6, MREG, MRPL12, MRPS12,
MRTO4, MSMO1, NAT1, NOLC1, ODC1, OGFOD1, PAICS, PGC, PI3, PNP, POLR2L, POLR3K, PPIF, PYCR1, RAB5IF, RANBP1, ROBO1, RUFY3, S100A7, S100A8, S100A9, SKP2, SLPI, SMCO4, SRM,
SRPRB, TFRC, TIMM8B, TUBA4A, TXNDC9, UBR7
